# CPC012 A549 6H-BRD-K62169556-10.0

Organism: Homo sapiens
Source: Enrichr library LINCS L1000 Chem Pert
Set type: genes differentially expressed after treatment with a drug or compound
Resource: https://clue.io/

Up-regulated or higher (56):
- ACTG1 (actin gamma 1)
- ADAM10 (ADAM metallopeptidase domain 10)
- ADCY2 (adenylate cyclase 2)
- ADH5 (alcohol dehydrogenase 5 (class III), chi polypeptide)
- APEH (acylaminoacyl-peptide hydrolase)
- AQP1 (aquaporin 1 (Colton blood group))
- ASMT (acetylserotonin O-methyltransferase)
- ASRGL1 (asparaginase and isoaspartyl peptidase 1)
- ATF4 (activating transcription factor 4)
- BABAM2 (BRISC and BRCA1 A complex member 2)
- C11orf71 (chromosome 11 open reading frame 71)
- C2CD5 (C2 calcium dependent domain containing 5)
- CA4 (carbonic anhydrase 4)
- CCL25 (C-C motif chemokine ligand 25)
- CD4 (CD4 molecule)
- CD40 (CD40 molecule)
- CDH3 (cadherin 3)
- CEP164 (centrosomal protein 164)
- CLCNKB (chloride voltage-gated channel Kb)
- CLDN7 (claudin 7)
- COPS8 (COP9 signalosome subunit 8)
- COPZ2 (coat protein complex I subunit zeta 2)
- CPNE6 (copine 6)
- CROCC (ciliary rootlet coiled-coil, rootletin)
- CYP2J2 (cytochrome P450 family 2 subfamily J member 2)
- CYP2W1 (cytochrome P450 family 2 subfamily W member 1)
- CYP3A43 (cytochrome P450 family 3 subfamily A member 43)
- DCAF10 (DDB1 and CUL4 associated factor 10)
- DMAC2 (distal membrane arm assembly component 2)
- DYNC2LI1 (dynein cytoplasmic 2 light intermediate chain 1)
- DYRK1B (dual specificity tyrosine phosphorylation regulated kinase 1B)
- EPOR (erythropoietin receptor)
- FBXL12 (F-box and leucine rich repeat protein 12)
- FBXO9 (F-box protein 9)
- FMO2 (flavin containing dimethylaniline monoxygenase 2)
- GRID2 (glutamate ionotropic receptor delta type subunit 2)
- HACL2 (2-hydroxyacyl-CoA lyase 2)
- HDAC6 (histone deacetylase 6)
- HFE (homeostatic iron regulator)
- HSD17B11 (hydroxysteroid 17-beta dehydrogenase 11)
- INF2 (inverted formin 2)
- IPO13 (importin 13)
- JUN (Jun proto-oncogene, AP-1 transcription factor subunit)
- LINC00588 (long independently transcribed non-coding RNA 588)
- MAIP1 (matrix AAA peptidase interacting protein 1)
- MNAT1 (MNAT1 component of CDK activating kinase)
- NEU2 (neuraminidase 2)
- PHKB (phosphorylase kinase regulatory subunit beta)
- POU5F1P4 (POU class 5 homeobox 1 pseudogene 4)
- PRCP (prolylcarboxypeptidase)
- PTK2B (protein tyrosine kinase 2 beta)
- SLC27A3 (solute carrier family 27 member 3)
- SNCA (synuclein alpha)
- SRCAP (Snf2 related CREBBP activator protein)
- TRIM13 (tripartite motif containing 13)
- UBE2C (ubiquitin conjugating enzyme E2 C)

Down-regulated or lower (27):
- ACOX1 (acyl-CoA oxidase 1)
- ACTL7A (actin like 7A)
- ALDH9A1 (aldehyde dehydrogenase 9 family member A1)
- ALDOA (aldolase, fructose-bisphosphate A)
- ATRX (ATRX chromatin remodeler)
- ATXN2L (ataxin 2 like)
- BIRC3 (baculoviral IAP repeat containing 3)
- CAPN1 (calpain 1)
- CCND3 (cyclin D3)
- CDK16 (cyclin dependent kinase 16)
- CLEC1B (C-type lectin domain family 1 member B)
- CLEC2B (C-type lectin domain family 2 member B)
- DYNLT3 (dynein light chain Tctex-type 3)
- FLJ11292
- GRM4 (glutamate metabotropic receptor 4)
- HSPH1 (heat shock protein family H (Hsp110) member 1)
- HUS1 (HUS1 checkpoint clamp component)
- IFT81 (intraflagellar transport 81)
- IGHM (immunoglobulin heavy constant mu)
- KIR3DL1 (killer cell immunoglobulin like receptor, three Ig domains and long cytoplasmic tail 1)
- KLHL22 (kelch like family member 22)
- KRT31 (keratin 31)
- MELK (maternal embryonic leucine zipper kinase)
- MPP3 (MAGUK p55 scaffold protein 3)
- OLFML2B (olfactomedin like 2B)
- PHC1 (polyhomeotic homolog 1)
- STAMBP (STAM binding protein)
